BRD-K49328571_dasatinib_MDAMB231_3_h_0.04_um
Homo sapiens, Harmonizome dataset LINCS L1000 CMAP Signatures of Differentially Expressed Genes for Small Molecules

Set type: small molecule perturbation
Association: gene-small molecule associations by differential expression of gene following small molecule perturbation
Measurement: gene expression by L1000 assay

Increased expression (41):
CCL5, AVPI1, SOD2, ITM2C, NT5E, CXCL5, SPRED2, HOXA5, LTBP3, NR4A2, STC1, 1060P11.3, NFIL3, COL6A2, PBX1, GZMA, STK39, ANPEP, SLC38A1, NFKBIA, SRPX, ADAMDEC1, ABCG1, DDIT4, SATB1,
CDH1, TCIM, BIRC3, DUSP4, TNFAIP3, SLC39A14, PTGES, BASP1, AKR1B10, ADGRG2, TSC22D3, FAS, RELB, RGS2, BCL3, TSPAN7

Decreased expression (33):
ADRB2, AGT, ALOX5, ARPP19, CADM1, CCN1, CDK5R1, CXCL14, DDX3Y, DKK1, EDN1, EIF1AY, FOSL1, FST, GADD45B, H2BC8, JUN, KDM5D, LCN2, MNDA, MYC, RHOB, S100A12, S100A8, S100A9,
SCD, SDC1, SFRP4, SHOX2, TACSTD2, TBX2, THBS1, TXNDC9
